# AA-98-HX85_0.01uM

Organism: Homo sapiens
Source: Harmonizome dataset NIBR DRUG-seq U2OS MoA Box Gene Expression Profiles
Set type: drug perturbation
Association: gene-drug perturbation associations by differential expression of gene following drug perturbation
Measurement: gene expression by RNA-seq

Dose=0.01uM, N-(4-(pyrrolidine-1-sulfonyl)phenyl)prop-2-enamide (Novartis, 43405474)

Increased expression (13):
UBC CSNK2B RPS5 SLC35D4 RPL18 RPS15 C12orf57 ELOVL4 LSM7 TIMM8B UBD RPS11 RPL28

Decreased expression (23):
- SLC48A1 (solute carrier family 48 member 1)
- EP400 (E1A binding protein p400)
- YBX1 (Y-box binding protein 1)
- LGALSL (galectin like)
- PON2 (paraoxonase 2)
- SIN3A (SIN3 transcription regulator family member A)
- ELAVL1 (ELAV like RNA binding protein 1)
- GLIS2 (GLIS family zinc finger 2)
- SEC23B (SEC23 homolog B, COPII component)
- ENG (endoglin)
- PDPK1 (3-phosphoinositide dependent protein kinase 1)
- PGK1 (phosphoglycerate kinase 1)
- STRBP (spermatid perinuclear RNA binding protein)
- DDX50 (DExD-box helicase 50)
- GOLT1A (golgi transport 1A)
- NKTR (natural killer cell triggering receptor)
- CLCN3 (Cl-/H+ antiporter 3)
- PPP1R10 (protein phosphatase 1 regulatory subunit 10)
- PEBP1 (phosphatidylethanolamine binding protein 1)
- AKR1B1 (aldo-keto reductase family 1 member B)
- ZNF207 (zinc finger protein 207)
- STAU1 (staufen double-stranded RNA binding protein 1)
- TMEM94 (transmembrane protein 94)

Link: https://pubchem.ncbi.nlm.nih.gov/compound/43405474
